Gene list: Phosgene 6371 mouse GSE2565 sample 3612
Species: Mus musculus
Database: Enrichr library Drug Perturbations from GEO
Study: GSE2565
Set type: genes differentially expressed after treatment with a drug or compound
Resource: http://www.ncbi.nlm.nih.gov/geo/

Up-regulated or higher (299):
1200015M12Rik, 1200016E24RIK, 3930401B19Rik, Acer2, Acot9, Acta1, Adm, Adrb2, ADSS, Akap12, Akr1b8, Akr1c14, Alas2, Aldh1a1, Aldh3a1, Ampd3, Angptl4, Anxa1, Anxa3, Aox1, Areg, Asns, Atf3, Atf4, Atp1b1,
Atp6ap2, Atp6v0c, B2m, Bach1, Bag3, BC005537, Bnip3, Bpifa1, Btg1, Cacybp, Cat, Cbr3, Ccl6, Ccn1, Ccn2, Cct2, Cct3, Cd24a, Cd9, Cdh1, Cdkn1a, Cebpd, Ch25h, Chi3l1, Chic2,
Chordc1, Clic4, Cltc, Clu, Creg1, Cstb, Ctla2a, Ctsh, Cyb5a, Cyp2a5, Cyp2b10, Dcn, Ddit4, Dhx15, Dmkn, Dnaja1, Dnaja4, Dnajb1, Dnajb4, Dnajb9, Dpt, Dstn, Dusp1, Dusp6, E430024C06RIK,
Ear12, Eef1b2, Egr1, Eif1, Eif2s2, Eif3e, Eif3f, Eif4h, Eif5, Elovl5, Epcam, Epha2, Errfi1, Esd, F2r, F3, Fasn, Fau, Fdx1, Fgfbp1, Fkbp5, Fos, Foxo3, Ftl1, Gabarapl1,
Gadd45g, Gars1, Gclc, Gclm, Ghitm, Glul, Gm10268, Gm10269, Gm10335, Gm12191, Gm13363, Gm16374, GM19420, GM19558, Gm3150, Gm4076, Gpx2, Gsta1, Gsta2, Gsta4, Gsto1, Gstp1, Gsr, H2-L, H3f3b,
Hba-a2, Hc, Herpud1, Hmgcs1, Hmox1, Hsp90aa1, Hsp90ab1, Hspa1a, Hspa1b, Hspa5, Hspa8, Hspb1, Hspd1, Hspe1, Hsph1, Ifi27l2a, Ifrd1, Ipo7, Isg20, Jun, Klf6, Klf9, Krt18, Krt19, Krt4,
Krt8, Lamp2, Larp4b, Lgals3, Lmcd1, LOC100044627, LOC100048552, LOC100504949, LOC630855, Lox, Lpin2, Lpl, Lrg1, Ly6a, Ly6c1, Lyve1, Maff, Malat1, Mboat1, Mdfic, Morf4l2, Mt1, Mt2, Nars1, Neat1,
Nfe2l2, Nfkbia, Npc2, Npm1, Ear2, Nsfl1c, Nupr1, Osgin1, Pacsin2, Pdk4, Pgd, Pgk1, Pgrmc1, Phlda1, Picalm, Pim3, Plaur, Plin2, Ppid, Ppp1r15a, Prdx1, Prdx6, Prss22, Psma2, Psma3,
Psma5, Psma7, Psmc2, Psmd1, Psmd11, Psmd12, Psmd14, Ptges3, Ptgr1, Ptp4a1, RAB1, Rab5if, Ran, Rbbp7, Retreg1, Rgcc, Rnase4, Zfp36, Rpl10, Rpl10a, Rpl13a, Rpl14, Rpl17-ps10, Rpl17-ps9, Rpl23,
Rpl23a, Rpl24, Rpl3, Rpl31-ps12, Rpl31-ps17, Rpl34, Rpl35, Rpl36a, Rpl37a, Rpl38, Rpl4, Rpl41, Rpl7a, Rps11, Rps17, Rps2, Rps26, Rps27rt, Rps28, Rps3, Rps6-ps4, Rps8, S100a8, S100a9, Sash1,
Sat1, Scd1, Sdc4, Selenbp1, Serpina3n, Sfn, Sftpa1, Sftpd, Spp1, Skp1, Slc34a2, Slc38a2, Slc3a2, Slc43a3, Slc48a1, Slpi, Socs3, Xdh, Sqstm1, Srxn1, Stt3b, Sult1a1, Tceal9, Me1, Tcp1,
Tgm2, Thbs1, Timp3, Tinagl1, Tkt, Tmed2, Tmem243, Tnfrsf12a, Trp53inp1, Tsc22d3, Tuba4a, Txn1, Txnrd1, Ubb-ps, Ubc, Uba52, Ucp2, Vamp3, Vapa, Vegfd, Vmp1, Xbp1, Zbtb16, Zfand5

Down-regulated or lower (301):
Map7d1 Scgb3a1 Dag1 Cnn2 Cracr2b Spock2 LOC100504226 Antxr1 Sftpb Tppp3 Fermt2 Pcolce Pcdhga10 Laptm4a Ager Rab5c Scn3b Vegfa Ctdsp1 Slc39a8 Ifitm3 Pabpn1 Jup Actg1 Arhgef18
Icam2 Sema3c Sema3f Itga8 Ndufb8 Inmt Tma7 Septin4 BC094435 Scn7a Cxcl12 Mrfap1 Arhgef12 Cd99 Yipf1 Spns2 Dynll1 Sh3bp5 Adrb1 Ramp2 Sftpc H2-Eb1 Nherf2 Plpp3 Gimap4
Fbln2 Jund Appl2 Psme1 Bcam Tmem100 Smad6 Kctd10 Col4a1 Sod3 Pcdh1 Aamp Rplp2 Cav1 Dennd5a Bmp6 Tgfb1i1 Klf2 Timp2 Cldn18 Cap1 App Apoe Ltbp4 Higd1c
Vim Rpl28 Plagl1 Oaz1-ps Tspan7 Bmp4 Slco2a1 Fmo1 Ca4 Myadm Cd81 Mapk3 Col6a2 Kit Eng Epas1 Adgre5 Ace Itpkb Egfl7 Aplp2 Nrep Mcam Gng11 Gm11702
Cdc42 Aqp1 Slc7a10 Sox18 Gas6 Mgat1 Gnb2 Gnb4 Npnt Tagln2 Igfbp4 Nrp1 Shank3 Eef1a1 Plxnb2 Ptprf Fkbp1a Pltp Gucy1a1 Scgb3a2 Dnajc8 Spry1 Pmp22 Tmem119 Scd2
Tmsb4x Ptma Ppp1ca Ushbp1 Lrp1 Zyx Gsn Myh14 Gucy1b1 Gnai2 Tcf21 Agrn BC031181 Rtl8a Cox6a1 Loxl1 Rasip1 Tspan13 Slc44a2 Ptbp1 Prelp Ccnd3 Il11ra3 Vasp LOC100503055
H3f3a Pecam1 Pea15a Sox4 Triobp S100a16 Nedd4 Prx Flna Igfbp2 Hopx Tie1 Methig1 Ctnnd1 Abcg1 Tjp1 Ets1 Sparc Col4a2 Col1a1 Acvrl1 Tle5 Dtx3 Pcnx3 Csrp1
Mfge8 Tm4sf1 Wfdc2 Dcxr Gm12481 Msn Rnf167 Plvap Ece1 Lbp Pdgfb Apln Limch1 Elovl1 S1pr3 Irs1 Cdh5 Fam174b Hp Kdr Crip1 Mgp Emp2 Plscr3 Lamp1
Capns1 Tmt1a Ehd4 Adamts10 Tln1 Oaz2 Ca2 Rgl2 Prkar1a Srrm2 Gpx3 Tspan9 H1f0 Lpcat1 Atp1b3 Macf1 Uqcrc1 Eln Tmem259 Emcn Podxl Esam Cdh11 Postn Tmbim6
Sox17 Klhl26 Cavin2 Calcrl Zdhhc8 Ncald Naxe Ndst1 Shisa5 Tgfb1 Clstn1 Bsg Crip2 Lmo2 Scgb1a1 Cd93 AU020206 Pdpn Tmsb10 Actb Serpinh1 Ctbp1 Fgfr2 Tprg1l Calr
Mmp2 Prickle1 Tns1 Mfap2 Cxcr4 Niban2 Myl6 Fbln5 Aplnr Gyg1 Antxr2 Cyp4b1 Prrc2a Ddah2 Cyp2f2 Ppdpf Psap Mtch1 Plxnd1 Cldn5 Tbx2 Myl12b Col6a3 Mxra8 Arhgdia Vkorc1
Tek Impdh1 Cyb5r3 Gask1b Gm5526 Myo1c Myo18a Plac8 Tuba1a Rps16-ps2 Mlf2 Pdgfrb Ltbp2 Cckar Ptms Matn4 Cyth3 Uba1 Mprip Pcolce2 Hdac7 Col3a1 Cbr2 Eef2 Snrpb
